Organism: Mus musculus
Source: Enrichr library RNAseq Automatic GEO Signatures Mouse
Set type: genes differentially expressed between conditions of a GEO RNA-seq study

Up-regulated or higher (250):
Abi1, Abtb2, AC133103.1, Acod1, Acot7, Acsl4, Adgrl2, Adora2b, Aff1, Agpat4, Aim2, Alpk2, Anxa7, Ap1s3, Apobr, Arhgap23, Arhgap26, Arl5b, Asb1, Atp2b1, Axl, Bcar3, Bcl2a1a, Bcl2a1b, Bcl2a1d,
Bcl6b, Btbd10, C5ar1, Ccdc88b, Ccl22, Ccl3, Ccl4, Ccl5, Ccl9, Ccnl1, Cd14, Cd40, Cd44, Cd80, Cd82, Cdk17, Cers4, Cflar, Cited1, Clec4e, Clic4, Cln3, Cnot7, Coq10b, Cox17,
Csf3, Cxcl2, Daam1, Dcbld2, Degs1, Denr, Dock10, Dok2, Dpep3, Dusp16, Dusp4, Dusp5, Eef1e1, Egr1, Ehd1, Eif1, Ell2, Ercc1, Errfi1, Etv6, Evi2a, Ext1, Fas, Fgr, Frmd4a,
Gadd45a, Gm11425, Gm18445, Gm6206, Gm7278, Gm7993, Gm9260, Gpr84, Gramd1a, Grap, Gripap1, Gsap, Hao1, Hcar2, Hcls1, Hdc, Hivep3, Cpd, Icam1, Ier3, Iffo2, Ikbke, Il1a, Il1b, Il4i1,
Irak2, Itga5, Itgal, Itpripl2, Jarid2, Junb, Kctd10, Kctd12, Kdm6b, Lcp2, Lgals8, Lif, Lztfl1, Malt1, Map1b, Map3k8, Marcksl1, Mcoln2, Mex3c, Mmp14, Mrpl52, Msn, Mt2, Mthfs, Mtmr7,
Ndel1, Nfkb1, Nfkb2, Nfkbia, Nfkbid, Nfkbiz, Nlrp3, Nol10, Nr1d1, Odc1, Olfml2a, Osgin2, Pdcd1, Pde4b, Pdgfb, Pdpn, Peli1, Phlda1, Pik3r5, Pim1, Pip5k1a, Pla2g5, Plagl2, Plaur, Plek,
Plekhn1, Plekho2, Plk3, Pofut2, Polm, Pou2f2, Ppfibp1, Ppp4r2, Prkcd, Prkg2, Psma6, Pstpip2, Ptgs2, Ptpn12, Ptprj, Rab11fip1, Rab8b, Rap1b, Rapgef2, Rasgef1b, Rc3h1, Rel, Relb, Rffl, Rhbdf2,
Rassf4, Ripk2, Rnf19b, RP24-560O24.2, Septin11, Sik3, Slc11a2, Slc12a4, Slc20a1, Slc25a37, Slc31a2, Slc39a1, Slc4a7, Slfn10, Slfn9, Smg7, Smndc1, Socs3, Sod2, Sowahc, Sp140l2, Spaca6, Spryd7, Sqstm1, Sra1,
Src, Srgn, St3gal1, Stap1, Stim2, Stk10, Stx6, Suco, Tasor2, Tasp1, Tet2, Tgfb1, Tirap, Tm9sf4, Tmed5, Tmem171, Tmem68, Tmem87b, Tnc, Tnf, Tnfaip2, Tnfrsf1b, Tnfrsf8, Tnfsf15, Tnip1,
Tor1aip2, Traf1, Trim56, Tslp, Ube2f, Usp47, Vasp, Vegfc, Vma21, Vmn2r90, Vps37a, Wdr1, Wsb2, Xcr1, Xylt2, Yrdc, Zc3h12a, Zeb2, Zfp513, Zfp619, Znfx1, Zng1, Znrf1, Zswim4, Zup1

Down-regulated or lower (250):
2900026A02Rik, 4930579G24Rik, Abcd1, Abhd8, Acads, Add3, Agap3, Angpt2, Ankle1, Ankrd9, Arhgap27, Arhgap33, Arhgef6, Asf1b, Atad2, Atp23, Aurkb, Bag2, BC005537, Bcl7a, Bend4, Bmyc, Brip1, Calhm2, Camk2g,
Casp9, Cbx2, Cbx3, Cbx4, Cbx6, Ccdc181, Ccdc85c, Ccna2, Ccne1, Cd101, Cd84, Cdc6, Cdca3, Cdca7, Cdca7l, Cdk19, Cdk2, Cep164, Cep192, Cep57, Cep57l1, Cep78, Chaf1b, Chek2, Chst12,
Ckap2, Cldn11, Cnnm3, Crocc, Daglb, Dbp, Dek, Dennd2c, Deptor, Dhodh, Dna2, Dnmt1, Dut, E2f2, E2f6, E2f8, Ehmt2, Eif4ebp2, Elovl5, Engase, Esco2, Espl1, Erf, Etv5, Ezh2,
Fam117a, Fbxo21, Fbxo5, G430049J08Rik, Gins3, Gmnn, Gnpda1, Gpd1l, Gpr183, Grk6, Haus4, Haus5, Hlcs, Hmgb3, Hs6st1, Hspb6, Htr1b, Iqgap3, Iqsec1, Jade1, Josd1, Kdm2b, Kdm3b, Kif22, Kifc3,
Klhl17, Klhl6, Kmt5c, Knstrn, Ldb1, Lig1, Lmnb1, Lpar5, Lrrc20, Lrrc75a, Lyl1, Man2a2, Map3k4, Marveld1, Maz, Mcm2, Mcm6, Mcm7, Mef2c, Metrn, Mideas, Miip, Mknk2, Mri1, Mrps26,
Mms19, Msh2, Msh6, Mtmr4, Mybl2, Nanos1, Nans, Nav2, Ncapg2, Ncaph, Ncoa3, Nectin3, Nemp2, Nfic, Nr2f6, Nrm, Nsmce4a, Nudt4, Nuf2, Numa1, Orai3, Otulinl, Pank1, Panx1, Parp1,
Patz1, Pcyox1, Pcyox1l, Pex11b, Phf19, Phka1, Phka2, Pik3r2, Pimreg, Pip4k2a, Plekhg3, Pmm1, Pold1, Ppargc1b, Ppfia4, Prmt2ip, Prtg, Psip1, Ptgr3, Pwwp3a, Pygb, Rab3a, Rad51c, Rasa3, Rassf2,
Rassf3, Rassf7, Rbfa, Retreg2, Rfc2, Rhobtb2, Riox1, Ripor1, Rnf187, Rnpepl1, Rp9, Rpa1, Rps6ka5, Rrm2, Rxra, Samd1, Sapcd2, Sbk1, Sgpp1, Shb, Shcbp1, Shtn1, Sin3a, Sipa1, Sirpa,
Slc16a12, Slc25a45, Slc25a51, Smarca2, Sorbs1, Ssbp3, Ssx2ip, Stard7, Steap3, Stx2, Susd3, Tbc1d16, Tbc1d4, Tdp2, Tfap4, Tfeb, Thap11, Tjp3, Tk1, Tmem43, Tmem64, Tmem94, Tmpo, Tnk2, Tpra1,
Tprn, Trim37, Trim65, Tsen34, Ttc7, Ttf2, Tysnd1, Ubqln2, Ubqln4, Ubr7, Uhrf1, Ung, Vars2, Vegfb, Wdr62, Wee1, Zbed3, Zbtb12, Zbtb14, Zbtb8a, Zfand4, Zfp324, Zfp362, Zfp36l2, Zfp652

Gene set: Catalogue Non-Coding Rnas Immunity GSE101868 1
Study: GSE101868
